Organism: Homo sapiens
Source: Enrichr library LINCS L1000 Chem Pert
Set type: genes differentially expressed after treatment with a drug or compound
Resource: https://clue.io/

Up-regulated or higher (75):
- SLC29A1 (solute carrier family 29 member 1 (Augustine blood group))
- NXT1 (nuclear transport factor 2 like export factor 1)
- G3BP1 (G3BP stress granule assembly factor 1)
- BCR (BCR activator of RhoGEF and GTPase)
- PPP1CC (protein phosphatase 1 catalytic subunit gamma)
- ADCY2 (adenylate cyclase 2)
- CDH3 (cadherin 3)
- HIC2 (HIC ZBTB transcriptional repressor 2)
- PLCE1 (phospholipase C epsilon 1)
- CCDC93 (CCC complex scaffolding subunit CCDC93)
- CBFA2T2 (CBFA2/RUNX1 partner transcriptional co-repressor 2)
- CPD (carboxypeptidase D)
- PAX4 (paired box 4)
- ZNF768 (zinc finger protein 768)
- ARHGAP28 (Rho GTPase activating protein 28)
- DSG2 (desmoglein 2)
- GNB5 (G protein subunit beta 5)
- AKR1C3 (aldo-keto reductase family 1 member C3)
- SH3BP5 (SH3 domain binding protein 5)
- CERS4 (ceramide synthase 4)
- DAP (death associated protein)
- BBX (BBX high mobility group box domain containing)
- RAP1GAP (RAP1 GTPase activating protein)
- PLXNA1 (plexin A1)
- PPP1R7 (protein phosphatase 1 regulatory subunit 7)
- HIGD1B (HIG1 hypoxia inducible domain family member 1B)
- DHDDS (dehydrodolichyl diphosphate synthase subunit)
- ATP6V0C (ATPase H+ transporting V0 subunit c)
- CCL25 (C-C motif chemokine ligand 25)
- ZNF287 (zinc finger protein 287)
- BCL6 (BCL6 transcription repressor)
- RAC2 (Rac family small GTPase 2)
- ATXN10 (ataxin 10)
- HIGD2A (HIG1 hypoxia inducible domain family member 2A)
- ACTB (actin beta)
- RHOV (ras homolog family member V)
- CST8 (cystatin 8)
- EIF4E (eukaryotic translation initiation factor 4E)
- PLSCR2 (phospholipid scramblase 2)
- FBXL12 (F-box and leucine rich repeat protein 12)
- ARL6IP1 (ARL6 interacting reticulophagy regulator 1)
- R3HDM4 (R3H domain containing 4)
- ARID5B (AT-rich interaction domain 5B)
- IL13RA1 (interleukin 13 receptor subunit alpha 1)
- CAPN10 (calpain 10)
- DHRS7 (dehydrogenase/reductase 7)
- ITPR1 (inositol 1,4,5-trisphosphate receptor type 1)
- CALM1 (calmodulin 1)
- AMDHD2 (amidohydrolase domain containing 2)
- KIF2C (kinesin family member 2C)
- PTK2B (protein tyrosine kinase 2 beta)
- PCGF2 (polycomb group ring finger 2)
- LSM14A (LSM14A mRNA processing body assembly factor)
- CEP72 (centrosomal protein 72)
- ADIPOR1 (adiponectin receptor 1)
- ADRA2A (adrenoceptor alpha 2A)
- TRIM13 (tripartite motif containing 13)
- AGO2 (argonaute RISC catalytic component 2)
- C5 (complement C5)
- CRBN (cereblon)
- TANK (TRAF family member associated NFKB activator)
- LAMA2 (laminin subunit alpha 2)
- SYK (spleen associated tyrosine kinase)
- DYNC2LI1 (dynein cytoplasmic 2 light intermediate chain 1)
- C2CD5 (C2 calcium dependent domain containing 5)
- SORBS3 (sorbin and SH3 domain containing 3)
- METTL16 (methyltransferase 16, RNA N6-adenosine)
- ALDH18A1 (aldehyde dehydrogenase 18 family member A1)
- CHRDL1 (chordin like 1)
- BATF (basic leucine zipper ATF-like transcription factor)
- ANGPT2 (angiopoietin 2)
- UTP14A (UTP14A small subunit processome component)
- CEP76 (centrosomal protein 76)
- COL1A1 (collagen type I alpha 1 chain)
- ABR (ABR activator of RhoGEF and GTPase)

Down-regulated or lower (74):
SYNRG, GMNN, NRP1, CACNA1I, KRT31, ATP2B1, IL22RA1, DICER1, DPF2, APMAP, CCL17, AURKA, ELP1, CRISP3, API5, IL16, STK25, TMCC1, HLTF, NALF2, CD164, PDE4DIP, PLEKHH3, PPWD1, HCN2,
ASAP3, ISYNA1, FAM53B, CTDP1, DVL2, CNR1, CDC14B, EED, MELK, GM2A, CRY2, AHCYL2, PTPRCAP, MOG, EIF2B3, PUS7L, PTPN21, ASAP2, CACNB1, ENPP1, ADGRV1, BAHCC1, B3GALT1, ADRA1A, APBB2,
TNIP1, IGHM, ARHGAP11A, PXDC1, HSPH1, ALOX5AP, ARHGAP25, HLA-DRA, C10orf95, SERPINA6, ZNF443, TMEM230, P2RY13, GNA15, ABHD6, JMJD7, AKR1C1, NOLC1, GATA3, HESX1, HIPK1, COBLL1, FAM149B1, CD27

Gene list: CPC014 HCC515 6H-ei-215-10.0
